CPC002 HA1E 24H-testosterone propionate-10.0
Homo sapiens, Enrichr library LINCS L1000 Chem Pert

Set type: genes differentially expressed after treatment with a drug or compound
Resource: https://clue.io/

Up-regulated or higher (66):
- NR0B2 (nuclear receptor subfamily 0 group B member 2)
- HACL2 (2-hydroxyacyl-CoA lyase 2)
- NUDT21 (nudix hydrolase 21)
- TANC2 (tetratricopeptide repeat, ankyrin repeat and coiled-coil containing 2)
- PATJ (PATJ crumbs cell polarity complex component)
- PKLR (pyruvate kinase L/R)
- CTNNAL1 (catenin alpha like 1)
- KCNF1 (potassium voltage-gated channel modifier subfamily F member 1)
- KLF9 (KLF transcription factor 9)
- CYP2A7P1 (cytochrome P450 family 2 subfamily A member 7 pseudogene 1)
- PLXNB2 (plexin B2)
- PLEKHH3 (pleckstrin homology, MyTH4 and FERM domain containing H3)
- ARHGEF12 (Rho guanine nucleotide exchange factor 12)
- PTMA (prothymosin alpha)
- LDLRAP1 (low density lipoprotein receptor adaptor protein 1)
- SOX11 (SRY-box transcription factor 11)
- BRD3OS (BRD3 opposite strand)
- GGTLC1 (gamma-glutamyltransferase light chain 1)
- ITGA2B (integrin subunit alpha 2b)
- POU4F3 (POU class 4 homeobox 3)
- EXT1 (exostosin glycosyltransferase 1)
- NEUROD6 (neuronal differentiation 6)
- ETF1 (eukaryotic translation termination factor 1)
- SPICE1 (spindle and centriole associated protein 1)
- NRG1 (neuregulin 1)
- PGAM1 (phosphoglycerate mutase 1)
- PLCE1 (phospholipase C epsilon 1)
- PRR5 (proline rich 5)
- FASTKD5 (FASTK mitochondrial RNA regulator 5)
- WASHC3 (WASH complex subunit 3)
- KRT6A (keratin 6A)
- HAVCR1 (hepatitis A virus cellular receptor 1)
- HMGA2 (high mobility group AT-hook 2)
- ARHGAP28 (Rho GTPase activating protein 28)
- WSB1 (WD repeat and SOCS box containing 1)
- SNX11 (sorting nexin 11)
- USP15 (ubiquitin specific peptidase 15)
- IGHMBP2 (immunoglobulin mu DNA binding protein 2)
- NEU2 (neuraminidase 2)
- TAPBPL (TAP binding protein like)
- RREB1 (ras responsive element binding protein 1)
- ATXN10 (ataxin 10)
- WSB2 (WD repeat and SOCS box containing 2)
- TOX4 (TOX high mobility group box family member 4)
- REEP4 (receptor accessory protein 4)
- SLCO2B1 (solute carrier organic anion transporter family member 2B1)
- PPIC (peptidylprolyl isomerase C)
- PRPF18 (pre-mRNA processing factor 18)
- KCNJ12 (potassium inwardly rectifying channel subfamily J member 12)
- NPEPL1 (aminopeptidase like 1)
- YME1L1 (YME1 like 1 ATPase)
- ZWINT (ZW10 interacting kinetochore protein)
- UBR7 (ubiquitin protein ligase E3 component n-recognin 7)
- ETS1 (ETS proto-oncogene 1, transcription factor)
- LIMCH1 (LIM and calponin homology domains 1)
- WNT7A (Wnt family member 7A)
- DTNA (dystrobrevin alpha)
- RPAIN (RPA interacting protein)
- CPD (carboxypeptidase D)
- TBC1D1 (TBC1 domain family member 1)
- CPSF4 (cleavage and polyadenylation specific factor 4)
- MAB21L1 (mab-21 like 1)
- DKFZP434A062 (uncharacterized LOC26102)
- IL27RA (interleukin 27 receptor subunit alpha)
- RPA1 (replication protein A1)
- MARS1 (methionyl-tRNA synthetase 1)

Down-regulated or lower (48):
ABHD5 ACO2 ACYP2 ADCY2 ADM AGAP2 ARFIP1 ARHGAP25 ARTN ASMTL-AS1 ATP6V0E1 ATP6V1C1 BBX BCL7A BLK BTG3 C6orf62 CCDC33 CDC14B CENPN COPS8 CREBBP CYP2A7 CYTL1 DDR2
DENR DEPDC5 DNAL4 DOK4 DPM2 ELAVL1 EPHA7 ERG FN1 GNAT1 GPATCH8 H2AC11 H3C11 HSD17B12 ILK LYRM1 NOP14-AS1 NPEPL1 NTRK2 PIK3C2B PRKAR1B SEC22B UBE2J1
